Gene list: Captopril_HepG2/C3A
Species: Homo sapiens
Database: Harmonizome dataset Tahoe Therapeutics Tahoe 100M Perturbation Atlas
Description: Captopril perturbation in HepG2/C3A cell line (Tahoe Therapeutics)
Set type: drug perturbation
Association: gene-drug perturbation associations by differential expression of gene following drug perturbation
Measurement: gene expression by RNA-seq

Increased expression (100):
- MT2A (metallothionein 2A)
- ERRFI1 (ERBB receptor feedback inhibitor 1)
- TF (transferrin)
- FBF1 (Fas binding factor 1)
- PLOD2 (procollagen-lysine,2-oxoglutarate 5-dioxygenase 2)
- HSP90AA1 (heat shock protein 90 alpha family class A member 1)
- RPS12 (ribosomal protein S12)
- TRIM26 (tripartite motif containing 26)
- GPC3 (glypican 3)
- ANXA5 (annexin A5)
- AFDN (afadin, adherens junction formation factor)
- WSB1 (WD repeat and SOCS box containing 1)
- VEGFA (vascular endothelial growth factor A)
- SERPINE1 (serpin family E member 1)
- RPL5 (ribosomal protein L5)
- DDIT4 (DNA damage inducible transcript 4)
- RBM25 (RNA binding motif protein 25)
- TRIO (trio Rho guanine nucleotide exchange factor)
- MAP4K3 (mitogen-activated protein kinase kinase kinase kinase 3)
- NFAT5 (nuclear factor of activated T cells 5)
- PTBP3 (polypyrimidine tract binding protein 3)
- WAC (WW domain containing adaptor with coiled-coil)
- SRRM1 (serine and arginine repetitive matrix 1)
- HIF1A (hypoxia inducible factor 1 subunit alpha)
- STAU1 (staufen double-stranded RNA binding protein 1)
- VMP1 (vacuole membrane protein 1)
- LRRC1 (leucine rich repeat containing 1)
- TOP1 (DNA topoisomerase I)
- NIPBL (NIPBL cohesin loading factor)
- SELENOP (selenoprotein P)
- RNF19A (ring finger protein 19A, RBR E3 ubiquitin protein ligase)
- NCKAP1 (NCK associated protein 1)
- KMT2E (lysine methyltransferase 2E (inactive))
- MTSS1 (MTSS I-BAR domain containing 1)
- ARL6IP1 (ARL6 interacting reticulophagy regulator 1)
- PRRC2C (proline rich coiled-coil 2C)
- ELF3 (E74 like ETS transcription factor 3)
- NEDD4L (NEDD4 like E3 ubiquitin protein ligase)
- ID2 (inhibitor of DNA binding 2)
- AKAP13 (A-kinase anchoring protein 13)
- BZW1 (basic leucine zipper and W2 domains 1)
- HERC4 (HECT and RLD domain containing E3 ubiquitin protein ligase 4)
- SESTD1 (SEC14 and spectrin domain containing 1)
- PTPN12 (protein tyrosine phosphatase non-receptor type 12)
- MALT1 (MALT1 paracaspase)
- LUC7L3 (LUC7 like 3 pre-mRNA splicing factor)
- HSPH1 (heat shock protein family H (Hsp110) member 1)
- MACF1 (microtubule actin crosslinking factor 1)
- PPIG (peptidylprolyl isomerase G)
- CFB (complement factor B)
- FOXO1 (forkhead box O1)
- HP1BP3 (heterochromatin protein 1 binding protein 3)
- WDFY2 (WD repeat and FYVE domain containing 2)
- OGA (O-GlcNAcase)
- DYRK1A (dual specificity tyrosine phosphorylation regulated kinase 1A)
- DHRS2 (dehydrogenase/reductase 2)
- AKAP9 (A-kinase anchoring protein 9)
- ABCA5 (ATP binding cassette subfamily A member 5)
- CNOT8 (CCR4-NOT transcription complex subunit 8)
- ZNF292 (zinc finger protein 292)
- ITGA2 (integrin subunit alpha 2)
- FHIP1A (FHF complex subunit HOOK interacting protein 1A)
- SMAD5 (SMAD family member 5)
- HELZ (helicase with zinc finger)
- CAMTA1 (calmodulin binding transcription activator 1)
- PDE8A (phosphodiesterase 8A)
- CPE (carboxypeptidase E)
- SPAG9 (sperm associated antigen 9)
- RAB7A (RAB7A, member RAS oncogene family)
- ANKRD1 (ankyrin repeat domain 1)
- ACSL3 (acyl-CoA synthetase long chain family member 3)
- TBC1D8 (TBC1 domain family member 8)
- TRPM7 (transient receptor potential cation channel subfamily M member 7)
- PUM2 (pumilio RNA binding family member 2)
- WDR43 (WD repeat domain 43)
- RPS27A (ribosomal protein S27a)
- PAWR (pro-apoptotic WT1 regulator)
- SLC2A3 (solute carrier family 2 member 3)
- ANKRD17 (ankyrin repeat domain 17)
- SLC44A1 (solute carrier family 44 member 1)
- WTAP (WT1 associated protein)
- IGF2BP2 (insulin like growth factor 2 mRNA binding protein 2)
- NT5C2 (5'-nucleotidase, cytosolic II)
- BTAF1 (B-TFIID TATA-box binding protein associated factor 1)
- CDK19 (cyclin dependent kinase 19)
- TNFAIP3 (TNF alpha induced protein 3)
- PRPF40A (pre-mRNA processing factor 40A)
- KCMF1 (potassium channel modulatory factor 1)
- USP3 (ubiquitin specific peptidase 3)
- PHIP (PHIP subunit of CUL4-Ring ligase complex)
- RPS3 (ribosomal protein S3)
- BCL2L1 (BCL2 like 1)
- ANKRD12 (ankyrin repeat domain 12)
- KTN1 (kinectin 1)
- MBNL1 (muscleblind like splicing regulator 1)
- FNIP1 (folliculin interacting protein 1)
- GPBP1 (GC-rich promoter binding protein 1)
- SBF2 (SET binding factor 2)
- SET (SET nuclear proto-oncogene)
- BAIAP2L1 (BAR/IMD domain containing adaptor protein 2 like 1)

Decreased expression (100):
FN1, AKAP12, SERPINA1, SERPINA3, HSP90B1, GAPDH, PEG3, DSPP, HSPA5, NPAS2, EGR1, MAML2, CP, C3, EXT1, ASPH, GPC6, SNTB1, H1-0, STAT1, TMSB10, LOC112694756, LRMDA, ATXN1, PLIN2,
ZBTB20, SOX5, ROBO1, UGDH, EEF2, SOD2, GMDS, RNF213, GCLC, NKD1, CHST15, EHBP1, GSE1, AHSG, TAS2R14, ROCK2, ZMYND8, ENO1, PLCB1, MAP1B, OSMR, ACTG1, TPM4, MAP4K4, PKM,
MCL1, FTH1, LMCD1, ZFHX3, OSBPL10, UTRN, DDX17, PARP14, P4HB, CANX, UBC, SAMD4A, TFRC, TXNRD1, FAT1, MAGI2, MAN1A1, SVIL, TNFRSF10B, AGAP1, PTCHD4, KRT8, MAP1LC3B, EPAS1, KRT23,
CRLS1, GBE1, EIF4G3, TRMT11, AAK1, TNS3, POLR2A, KIAA1217, KRT18, PTPRK, RPLP0, SLC7A1, RALY, KYNU, GFPT1, RNASET2, TCIM, ABTB3, SH3PXD2A, SPDYA, POTEF, PKP4, CDV3, JUN, DUSP16
